Gene set: MAP3K14
Species: Homo sapiens
Database: Harmonizome dataset LINCS L1000 CMAP CRISPR Knockout Consensus Signatures
Description: mitogen-activated protein kinase kinase kinase 14. This gene encodes mitogen-activated protein kinase kinase kinase 14, which is a serine/threonine protein-kinase. This kinase binds to TRAF2 and stimulates NF-kappaB activity. It shares sequence similarity with several other MAPKK kinases. It participates in an NF-kappaB-inducing signalling cascade common to receptors of the tumour-necrosis/nerve-growth factor (TNF/NGF) family and to the interleukin-1 type-I receptor. [provided by RefSeq, Jul 2008] (NCBI Entrez Gene Database, 9020)
Link: https://ncbi.nlm.nih.gov/gene/9020
Set type: gene perturbation
Association: gene-gene associations by differential expression of gene A following perturbation of gene B
Measurement: gene expression by L1000 assay

Increased expression (250):
OXA1L, FABP4, PODXL, ABLIM1, GABRP, LCP1, FMO2, PBX3, NID1, IKBKE, HOPX, S100A8, KANK1, RFTN1, PALMD, CYP4B1, BST2, NAV2, PDZD2, MIA, ADH1B, PPL, CX3CR1, BHLHE41, S100A7,
PLK1, LIMCH1, GBP1, KRT15, CRABP2, MEIS2, ARHGDIB, GBP2, FASN, PDGFRA, CALR, LGALS1, S100A9, DPYD, ADGRG6, CD93, GAS1, EFEMP1, C3, CRYBG1, LGALS13, PEG10, XPO7, NR2F1, DMD,
NFIB, PLPP2, SERPINB5, RGS5, NES, FPGS, TSPO, CDC25B, GIMAP4, FABP7, KRT14, C1RL, PSCA, ALDH7A1, EEF1A2, SCD, AHNAK, TRIM14, USP6NL, TCTA, APH1A, SPRY1, M6PR, SDC1, NKG7,
CALML3, SERPINB3, PBX1, PDE4B, KLHDC3, WWTR1, LTA4H, EMP2, MPZL2, APOL2, CDH5, TMEM45A, SOX10, GAL, RUNX1, FMO1, LIG1, OBSL1, RET, BTN3A1, EHD3, SERPINA3, PXDN, PRF1, SCRIB,
PIM1, ASCL1, TM4SF1, LPIN1, KRT23, GOLGA8H, TAGLN2, RTN2, FSCN1, TGFBR3, FZD10, FBLN5, GPATCH8, HCLS1, ADGRF5, IRAK1, KPNB1, ADIPOQ, PIP4K2B, SERPINB9, ZFP36L2, ZNF185, DOCK4, ANOS1, APOL1,
NOTCH2, TMEM164, LRP4, RHOBTB3, TLR4, DLK1, SYNE3, NDRG2, TARBP1, CFH, PDGFD, PLS3, CD36, BEX3, TRIM29, SEC14L1, NCKAP1L, A2M, OPHN1, FXYD5, TFAP2C, UNG, MGST2, ZNF395, TNS3,
PAPSS2, IDH2, EIF4B, ETV5, ZNF106, SERPINB4, HEY1, SEMA5A, EHBP1, OXTR, PI3, DCN, CCP110, BSPRY, IFI16, SSPN, GSTA4, VTCN1, DNAJA3, DPYSL3, MAP3K5, ALDH1A1, ARHGEF40, SRM, GRINA,
PTPRM, POLR2E, STUB1, ACTG2, SLPI, TTN, SF3B3, HNRNPH1, ECPAS, OAS3, HLA-DQA1, MTUS1, MSMB, CYFIP1, OLFML2A, RSL1D1, TMED9, SORL1, BBOX1, NAP1L4, APOD, CARD8, ALDH9A1, EPHB3, ME3,
HSD17B11, FERMT1, DEPP1, ARHGEF6, B4GALT5, MACF1, MLEC, SCNN1B, TYRP1, SNX10, NETO2, MYO1F, TBC1D4, EPHB4, SRRM1, MEG3, EPRS1, PSMB8, KCNN4, LAMA4, GLT8D2, DPAGT1, CDV3, ANP32E, SET,
ICMT, CAST, LOC730101, SAA4, CAD, SORBS2, L1CAM, IFIT3, KLK12, PMM2, MYBPC1, THEM6, CCR2, DDX60, GPRC5A, CHST15, IDO1, SRGAP3, PLEKHJ1, ANP32A, UBE2L6, CANX, FZD2, BTN3A3, ZC3H4

Decreased expression (247):
H1-2, IGFBP5, TXNDC9, CKS2, MLF1, ASNS, CEBPG, KRT19, RETREG1, CA2, SELENOP, AKR1C3, H2AC6, CRIP1, TMEM106B, PDGFC, MGAM, AOC1, PCNA, FUCA1, SLC30A1, GSTO1, ITM2C, TNFAIP8, ENPP2,
BANK1, SLC3A1, RPS27L, MICAL2, SNRPG, PDCD10, INHBA, BIRC2, FGFR2, COX7B, CXCL13, CHN2, CDCA4, COXFA4, ST18, MMP9, ODC1, CYFIP2, UFD1, RAB32, RELB, TIMM9, CEACAM8, TFPI2, VCAM1,
SLC16A1, SLC26A3, CHKB, PTP4A1, ZBTB38, HERPUD1, H2BC5, TPSAB1, SLC25A46, C21orf91, CRYL1, GPNMB, CXCL3, TEX30, VEGFA, IL13RA2, PCP4, EFNB2, REG1A, ATP6V1G1, NDUFB2, ATP5PD, CDKN3, SNAP29, BRD4,
IFT20, ENPP1, MT1M, PFDN4, ZNF124, H2BC21, GNA11, STAMBP, NAT1, SNAPC1, TMEM14B, GARS1, UGCG, CADM1, YAP1, DEFA4, TGIF1, ALG5, NEO1, SNX13, HDDC2, LIPT1, SLC19A2, COX5B, COMMD8,
ZSCAN18, DUSP14, RUBCNL, COL6A2, CDH17, H2AC8, DEFB1, H2BC9, IFT25, ABCC4, DNAJB9, TNFAIP6, CDC45, BUD23, CTH, HDGFL3, TSPAN13, ZNF165, FEZ1, GLRX, ZNF91, RWDD1, NAXD, GPATCH2, LMBRD1,
UAP1, DUSP5, RNF6, S100P, OSTM1, ING1, RAB33A, ELF4, TAX1BP3, CDC20, MAPKAPK5, TDP2, MIR22HG, SLC25A14, WT1, SEC62, CMC2, CEACAM6, GGH, GOLIM4, RIT1, RAMP1, NFE2L2, SI, LYPLA1,
ELL2, F13A1, CLGN, PTER, CDK2AP2, CPB1, CHAC1, CGRRF1, ZBTB18, TRIB3, EIF1AY, BUD31, EGR1, ORC4, MED28, JAG1, RGS10, WTAP, G0S2, PRKCB, CCL20, ING2, ITCH, AGA, MRPL57,
C11orf24, TFDP2, LSM5, CPVL, DNALI1, BBIP1, STEAP1, ZNF443, REG3A, BPGM, FAM162A, CTSZ, ITGAE, CPA3, LGALS3, PELI2, WSB1, CST3, SAR1B, DCK, ZNF430, MS4A1, SNRPB2, RRAGC, TMEM59,
STX8, FUT8, DDIT3, TMEM185B, SGPP1, SELENOT, SEC61G, CLDN3, C1D, TP53TG1, PTGDS, SMURF2, THAP1, SH3BGR, LRP12, CLCA1, PTS, AQP1, DEF8, CNIH4, PDP1, LANCL2, ZNF410, ID2, SLC38A1,
ATP6V1D, CSNK1A1, KRT20, PPIC, OLA1, RPL26L1, SLC24A3, SLC38A2, STK17A, PBLD, METTL5, ANXA4, RSL24D1, PENK, STC2, NDUFB7, GEM, BIK, AMIGO2, IFI6, GUK1, LARP6
